Gene set: BRD-K82928847_rocilinostat_HT29_24_h_1.11_um
Species: Homo sapiens
Database: Harmonizome dataset LINCS L1000 CMAP Signatures of Differentially Expressed Genes for Small Molecules
Set type: small molecule perturbation
Association: gene-small molecule associations by differential expression of gene following small molecule perturbation
Measurement: gene expression by L1000 assay

Increased expression (49):
1060P11.3 ADAMTS1 AQP1 ARHGDIB BASP1 CHST15 CPS1 CRYAB CXCR4 CYBA CYP2B7P FABP7 FCGBP FGFR2 FZD7 G0S2 GLRX GNAS HES1 HEY1 HNMT HOPX HSPB1 KRT17 KRT7
LGALS1 LPCAT1 LTF MEGF9 MID1 MLLT11 MT1X NCAM1 NRN1 PIH1D1 PIP PPP1R3C PRDX2 RPS4Y1 RTN2 SCGB2A2 SERPINB2 SORL1 TCTA TFPI2 TRIL UCP2 WDTC1 YME1L1

Decreased expression (28):
ALDH1A1, ATF5, ATP2C1, C6orf62, CD9, CDC42BPA, COL5A2, CXCL10, CXCL11, CXCL9, ENAH, GDF15, IFRD2, IL7R, IPO13, P2RY14, PAWR, PDLIM5, PPBP, PRKAR2B, SERPINE1, SOCS2, SULF1, TARP, TGFBI,
TIMELESS, TPR, XIST
